# CPC020 MCF7 24H-19-norethindrone-10.0

Organism: Homo sapiens
Source: Enrichr library LINCS L1000 Chem Pert
Set type: genes differentially expressed after treatment with a drug or compound
Resource: https://clue.io/

Up-regulated or higher (16):
ATP2C1, CD6, GP9, EAF2, ASGR2, BMP15, C11orf71, ASPH, ADGRE5, PRCP, FICD, DR1, RAB27A, CNOT6, CRIPT, BRCA2

Down-regulated or lower (10):
- CHD5 (chromodomain helicase DNA binding protein 5)
- SYNRG (synergin gamma)
- IDUA (alpha-L-iduronidase)
- KCNJ12 (potassium inwardly rectifying channel subfamily J member 12)
- LPAL2 (lipoprotein(a) like 2 (pseudogene))
- RFC5 (replication factor C subunit 5)
- MLEC (malectin)
- TBC1D1 (TBC1 domain family member 1)
- ITCH (itchy E3 ubiquitin protein ligase)
- ITGA2B (integrin subunit alpha 2b)
